# Thioridazine

Organism: Homo sapiens
Source: Enrichr library LINCS L1000 Chem Pert Consensus Sigs
Set type: genes differentially expressed after treatment with a drug or compound
Resource: https://maayanlab.cloud/sigcom-lincs/#/Download

Up-regulated or higher (248):
CYB5A, ATP6V0D1, RNF13, PAPSS2, PDZRN3, COL10A1, PPARG, DOCK4, FGF13, HMGCS1, CEACAM6, CST6, AMIGO2, HMOX1, TSPAN8, THBS2, SNRK, JUND, VAT1, NPC1, OPN3, ASPH, LIPA, IRS2, IDH1,
LYZ, ACLY, PGD, SRD5A1, ME1, CXCL14, TMSB15A, QPCT, SCML1, TFPI, TMED5, CD36, SPARC, CYP1B1, GULP1, TM4SF1, HERPUD1, GABRE, GPNMB, RDH11, ATP6V1C1, CCNG2, CNIH4, ROBO1, FADS2,
ARMCX1, CLGN, LPIN1, EBP, MKNK2, RAPGEF5, ASPN, FAM13A, AACS, TFF1, CST1, PNRC1, BHLHE40, FN1, LY96, DHCR24, SLC30A1, DHCR7, GREM1, GEM, DUSP6, ACSL1, SMPDL3A, CSTB, BCL10,
DNAJB9, SREBF2, G0S2, INSIG1, CD99, CKS2, SLC2A6, SC5D, NEU1, S100P, CHAC1, ACSL3, SLC1A1, LRIF1, SREBF1, HBP1, ECT2, CTSK, PDGFRL, HSD17B7, DUSP4, TMEM41B, CTSZ, G6PD, MREG,
SDCBP, CEBPB, DDIT3, EGR3, NR4A1, NPY1R, MARCKSL1, ELOVL5, INHBB, ACACA, CEACAM5, RAP1GAP, DCN, FAP, CD55, MSMO1, NUPR1, TMEM97, UBE2B, MCUB, HSD11B1, CHIC2, HPGD, AGR2, SCNN1A,
HSPA6, FDPS, FDFT1, TRIB3, RBM47, LPAR6, FCGR2A, HMGA2, CTSH, CD93, DBI, IDI1, SAR1B, PIP, LAMTOR3, PPP2R3C, SH3BGRL, TMEM158, ERG28, COL15A1, ZFP36L1, ALOX15B, NSDHL, EFNA1, LSS,
TNFAIP6, SLC12A2, IFITM1, PLEKHM1, PRSS8, HPCAL1, ELOVL6, SERINC5, SQLE, LDLR, FABP4, SGCE, NRP1, FADS1, NID1, SKAP2, SLC39A8, UPP1, SPTSSA, AZGP1, MMP1, INHBA, DUSP5, SLCO4A1, SQSTM1,
HSD17B12, TUBA1A, VCAN, PLIN2, CYP51A1, GPX4, EPS8, FABP7, TM7SF2, MYO1D, ALDOC, INSIG2, SCD, SERPINF1, ZBTB18, OSBPL8, BNIP3L, SLC19A2, GNPDA1, TSC22D3, CLIC4, GNG11, COBLL1, PHLDA2, PANK3,
CRISPLD2, XBP1, CLEC7A, HSPA13, JCHAIN, DDIT4, TMEM135, HMGCR, BACH1, ATP2B1, TIMP3, MMD, LEF1, PLN, FZD5, QPRT, GOLT1B, PTER, PNPLA3, TOX3, MMP11, ACAT2, ACP5, COMP, EVI2A,
KDM3A, MVD, RAD23B, ISG20, HNMT, FASN, DPYSL2, SLC38A2, IL1R1, MAFB, APOD, ATP6V0B, SAP30, PSAP, GLRX, CRYBG1, ARMCX3, ADIPOQ, CETN2, CD52, BTG1, SLC31A1, PHLDA1

Down-regulated or lower (242):
PTPRN2, LRRN3, KRT17, BEX1, IDH3B, CCDC88A, CRYAB, ADGRE1, POLR1E, OGFOD3, GBP1, KIF2C, CAVIN1, GZMH, MATN2, CCL5, SLC2A1, DNAJC11, GOLGA8H, BCS1L, CHST12, AMOTL2, POP5, BOP1, CTPS1,
TPM1, ERBB4, CAPRIN2, KRT16, TSPAN1, HEBP1, APOC2, GZMB, CYC1, ADCY7, CP, MED24, CC2D2B, ITM2C, KRT5, DNTTIP2, FCGBP, SPATA20, DIDO1, LUC7L3, PUS7, CYP2E1, SCARA3, TARBP1, ATP5F1A,
COX15, NUCLEOLIN, VPS16, NAT10, MTHFD1, ZNF512B, MT1X, RCN1, SRGAP3, INA, CX3CR1, RBM28, GOLGA8A, ID1, MSLN, LYPD1, ABLIM1, GRWD1, EMX2, DDRGK1, DDHD2, WDR77, CXCL8, ALDH5A1, PNN,
OGDHL, HERC2, NFATC3, MIS18A, TRIP6, BECN1, ESF1, IKBKE, NDRG1, NOP56, BMP2, PRKCQ, TCERG1, IMPDH2, RBM25, GZMA, OBSL1, SSRP1, KRT13, AGO1, NCBP3, LUC7L2, RPL10, GSS, KLHDC4,
JAG1, GOT2, RBKS, TAGLN, VNN1, TCAF1, CRISP3, TRAP1, LIMK2, FGFR3, KRT7, AGK, GCLM, F3, CHD1L, SAMM50, DNAJC6, COG7, MYCBP, AMT, PTDSS1, LCN2, DDX42, COL9A2, CD96,
MTA1, MT1E, NCAPG2, DEFA4, RFC2, AZU1, MYL9, ZNF692, GYS1, VDAC3, CFAP298, FOXC1, NCAM1, GSDMB, RNPEP, PFN2, S100A8, ZBTB38, RGS4, DNAJC2, ADAM28, ADARB1, DDB2, HOXC10, ADAM19,
NPR3, PDLIM7, UPF1, SPG7, RPS4Y1, EPS8L2, CAD, KRT6A, ACSL5, EPHX2, PAXBP1, LCP2, ADA, PWP2, EXOSC2, KRR1, LGALS3BP, DIRAS3, CCND1, PCCB, COL4A5, ABCC5, SELENOW, FAIM, NOLC1,
PNISR, DNPH1, TIMELESS, MID1, PRF1, SNRNP70, EXOC7, SLC4A4, PSMD2, MT1F, MUC16, ID3, GZMK, TIMM22, DMPK, TP53, GLDC, PABPC4, YTHDF1, GLIPR1, LZTR1, CCN2, ZMAT3, MYOF, GRIA2,
NISCH, PSTPIP2, MRPS2, NKG7, ITGA3, SLPI, RBP1, PSG5, LAPTM4B, CIRBP, AKAP8, YLPM1, GFAP, GALNT11, CDH3, CLUH, CEBPZ, FOLR1, RRP1B, FAM107A, ITPA, DSP, PODXL, DENND2D, MSL1,
SP140L, CPSF1, UBE3C, KAT2A, CCDC81, FANCG, CDC25A, IDO1, ZNF337, PFKM, CDC20, RUVBL2, GPM6A, RFC5, APOL1, PDLIM1, NFS1
